# CPC015 MCF7 6H-ranolazine-10.0

Organism: Homo sapiens
Source: Enrichr library LINCS L1000 Chem Pert
Set type: genes differentially expressed after treatment with a drug or compound
Resource: https://clue.io/

Up-regulated or higher (13):
CCDC91 TMEM109 KCNH6 IFI44L APMAP TMEM230 ITGBL1 APOA1 ATP6V0E1 HLA-DRA CNOT8 MBD3 BEX4

Down-regulated or lower (9):
DR1 FMO2 DENR CGREF1 BAHD1 BCAT1 CEP85 ABCA1 ABAT
